Organism: Homo sapiens
Source: Enrichr library Sciplex Drug Perturbation Signatures 2025
Set type: genes differentially expressed after treatment with a drug or compound
Resource: https://jaspar.elixir.no/

Up-regulated or higher (499):
ABL1 ABL2 ACSL4 ACTR3C ADAMTSL4 ADARB1 ADD1 ADGRB3 ADGRL1 AFF1 AGAP6 AGFG1 AHCYL2 AK3 AKR1B10 ALDH1A1 ALKBH5 ANAPC5 ANKFY1 ANKRD13D ANKRD17 ANKRD28 ANP32A ANXA4 ANXA7
APBA2 APPBP2 ARFGEF1 ARFGEF2 ARHGAP21 ARIH1 ARL15 ASCC3 ASH2L ASL ASPH ATAD2 ATAD2B ATF6 ATF7IP2 ATG2A ATG5 ATG7 ATP11B ATP13A3 ATP1B3 ATP6V0A1 ATXN2 AVL9 BACH2
BCAT1 BEND7 BIRC6 BMP2K BPTF BRIP1 BSG CA8 CAB39 CAMK2G CAPZB CARD11 CASK CAVIN1 CBFB CCDC6 CCDC82 CCDC91 CD2AP CD44 CD46 CDC42 CDC42BPA CDKAL1 CEP162
CEPT1 CHORDC1 CKAP2 CKAP5 CLASP1 CLASP2 CLASRP CLPX CMBL CMC4 CMIP CNST COG7 COQ8B CPEB4 CPED1 CPPED1 CRADD CREBBP CREBRF CRPPA CSMD1 CSNK1G2 CSPP1 CTNND1
CTPS2 CUL4B CUL5 CUX1 CWC22 CYB5B CYRIB DARS1 DCAF6 DCAF7 DCP2 DDX56 DENND1B DENND4C DGCR8 DHDDS DIDO1 DLGAP4 DMXL1 DNAJB1 DNAJB14 DNAJC16 DNMBP DOCK11 DOCK8
DOT1L DPP8 DPY19L4 DSCAM DYNC2I1 DYRK1A EEIG1 EEIG2 EIF2AK3 ELAVL1 ELL2 ELP4 EPB41 ERCC3 ETFA EXOC6 EYA3 EZR FAM13A FAM222B FANCC FAT1 FBXL17 FBXO11 FCHSD2
FER FGD6 FGGY FLOT2 FNBP1 FOXK1 FOXO3 FRMD4A FRYL FUS G3BP2 GABRE GALNTL6 GATA1 GCC2 GEN1 GLO1 GMPS GNGT1 GNPDA1 GOLGA2 GOLGA4 GOLT1B GON4L GPATCH8
GPR107 GRAMD1A GRB2 GTF2IRD1 H2AZ2 H2BC5 HADHB HAUS6 HDAC8 HEATR5A HECTD4 HELZ HERC4 HIVEP1 HPCAL1 HSPG2 IGBP1 IL16 IL1R1 IPO9 ITFG1 ITGA5 ITPR1 ITSN1 JAK2
JARID2 JUP KANSL1 KATNIP KDM2B KDM3B KDM4B KDM6A KHDC4 KIF13A KIF13B KIF18B KIF2A KIF2C KLHDC10 KLHL18 KMT2A KPNA6 KRT81 LAMB1 LAPTM4B LIMS1 LNPK LONP2 LSM14A
LTBP1 MACO1 MACROH2A1 MAML2 MAN1A1 MAP3K14 MAP3K2 MAP3K5 MAP3K7 MAP4K3 MAPK8 MAPRE2 MARCHF6 MARCHF7 MARK3 MARK4 MBD5 MBNL1 MBOAT7 MED15 MED23 METTL15 MFSD11 MFSD2B MGAT5
MICAL2 MICU2 MKLN1 MLXIP MMAB MMS19 MOB1B MON2 MPHOSPH9 MRPL4 MTF2 MYO19 MYO1F MYO9B MYSM1 NALF1 NBAS NBR1 NCAM2 NCOR1 NF1 NFATC3 NFX1 NHSL3 NIPBL
NLK NOL10 NOSTRIN NPEPPS NUCKS1 NUMB OGA OSBP OSBPL8 OSBPL9 PACS1 PAFAH1B1 PAFAH1B2 PAN3 PARD3B PARN PCCB PCED1B PDLIM5 PDPK1 PDS5B PHACTR2 PHACTR4 PHF14 PHF20
PHF21A PHF3 PHTF2 PI4KA PIAS1 PICALM PIP5K1C PKM PKN1 PLAGL1 PLD3 PLEKHA2 PLEKHA5 PLEKHH2 PLIN2 PLOD3 PMEPA1 POLK POU6F2 PPIG PPP1R12B PPP2R5C PPP2R5E PPP6R3 PRAG1
PRIM2 PRKAR2B PRKCA PTEN PTK2B PTPRA PTPRJ PTTG1IP PUM2 QRICH1 RAB1A RAD17 RB1CC1 RBM26 RBM5 RCOR3 RCSD1 REV1 REXO1 RFX7 RHAG RHBDD2 RHOBTB3 RHOH RICTOR
RIOK3 RLF RNF115 RNF126 RNF138 RNF216 RNF38 RPL13A RPL37 RPRD1B RPS6KA5 RPS6KC1 RSRP1 SAFB SAMD8 SAMSN1 SATB2 SCAND3 SDHB SEC24B SENP7 SERTAD2 SESN2 SETD3 SETD5
SFMBT2 SFPQ SKIC3 SLC20A1 SLC25A17 SLC25A37 SLC27A2 SLC29A2 SLC37A3 SLC38A2 SLC7A11 SLCO2B1 SMAD3 SMARCA2 SMG5 SMIM44 SNX4 SORCS1 SORT1 SOS2 SP3 SPAG9 SPATS2 SPG7 SPIDR
SPNS1 SSBP2 SSH1 SSH2 ST3GAL2 STAT6 STEAP1B STK24 STK38 STX12 STX6 STXBP5 SUGP2 SYNJ2 TAB2 TAF15 TAOK3 TBC1D22A TBC1D23 TBC1D5 TBL1X TBL1XR1 TCAIM TEAD1 TENT2
TET3 TFDP2 TFR2 TGFB1 THOC2 TMC6 TMEM135 TMEM156 TMEM164 TMEM63B TMOD3 TNNT1 TNRC18 TOP1 TOP6BL TPD52L1 TRAPPC8 TRAPPC9 TRPC4AP TTI1 TTLL10 TUSC3 UBAC1 UBE2B UBE2D3
UBE2E2 UBE2H UBE2J2 UBE2L3 UBR3 UBXN4 UGP2 UIMC1 USP14 USP15 USP22 USP24 USP33 USP47 USP8 USP9X UTRN VEZT VGF VPS13B VPS53 VWA8 VWDE WDR44 WDR59
WDR82 WDSUB1 WIPI2 WSB1 WWP2 XPO1 XPO7 YEATS2 YIPF4 YWHAZ ZBTB20 ZBTB35 ZFAND6 ZFC3H1 ZFP36L1 ZKSCAN1 ZMIZ1 ZMYND8 ZNF280D ZNF292 ZNF445 ZNF611 ZNF638 ZNRF1

Down-regulated or lower (498):
GPC5, GABRG3, HP1BP3, TOP2A, SPPL3, DLG1, PSMC2, HBG2, CHD4, SMYD3, ACO2, POU2F1, PCSK6, ECPAS, RALGAPA1, NDUFAF2, NT5DC1, RERE, RPLP0, GFOD1, F2RL3, TNFAIP8, ORC5, ENSA, NFAT5,
COPA, VPS72, PAXBP1, CTDSPL2, NUP133, RRM1, FHIT, COPB1, LPIN1, HBG1, PA2G4, EIF4G3, BAZ1B, MUSK, UBE4B, SOD1, UBR4, POLA1, TPR, CERS6, MSL2, PPM1D, FOXJ3, PTGES3, EIF5B,
OGT, TBC1D14, FBXW7, PPP1R9B, YWHAG, ZNF431, FYB1, SLC6A4, PPIB, MACC1, RPL38, SRSF11, HNRNPU, MVD, RNASE1, DNAJB6, PRRC2C, UCK2, CLSPN, PCDH9, RPL15, NAE1, PCNT, LOC112694756, RTN3,
USP34, OLA1, EPRS1, ACIN1, MAST2, HOMER1, COX6A1, SETX, LPCAT3, WAC, NME7, COX8A, SIK3, RBM12B, EIF4EBP1, PDE4A, PDIA3, MORC3, ZNF367, RFX2, FKBP5, BRAF, TUBB, GMDS, AKAP9,
PAICS, PRR16, HERC2, RACK1, BCOR, HSP90B1, HSP90AB1, RTN4, SON, MTOR, PUM1, RPS7, H4C8, SETD2, SLC2A3, TPP2, JAK1, CCNY, CBFA2T3, SLC25A12, PREPL, SKA2, ANKRD26, IGF2BP2, SGMS1,
NCALD, BRI3BP, SLC20A2, GATAD2B, GLG1, YES1, NOL11, RPL35, DYNLL1, PABPC1, PRMT5, RPS8, ANK1, HBE1, AFG2A, PABPC4, XXYLT1, GLRX3, RPL28, GART, UBE2R2, ACBD6, MDN1, HSPA9, EPB41L2,
BRD4, CSE1L, UROD, TXNIP, CRKL, TMEM43, FAF1, FLNA, EVI5, KIDINS220, PPP4R1, ALDH1A2, NQO2, HS2ST1, TMEM116, NIBAN1, PRAME, OXNAD1, LYN, HIP1, RPS3, TFRC, MTCL2, RPS5, PPFIA1,
CXXC5, SLC1A5, AKAP11, XKR3, TMEM165, ZSWIM6, HMGA1, ACTN4, MAP4K4, ECE1, UBE3A, ARID1B, SBF2, CDK6, EIF3I, EEFSEC, LARP1B, ZNF121, EIF4G1, NUP210, PTPN7, RPL14, TRIM27, TAF3, RPS11,
PKP4, LYRM7, CNTNAP2, TAF4B, GGNBP2, GRB10, TFCP2, CTBP2, MLEC, SFTPA2, SLC16A1, ARHGAP24, SLC19A1, SRPK2, NEDD4, MEIS2, SND1, ATF5, VARS1, CDR2, PLCL1, THRAP3, MKI67, RBM33, FASN,
TASOR2, LYRM4, NECTIN2, TCF20, GPHN, NCOA7, ZNF83, ZFAND3, MCU, CMSS1, CFAP20DC, INSIG1, MTDH, DDX42, TUBA1B, RHEB, RABGAP1L, EIF2B3, ELF2, ILRUN, BLTP3A, SLC38A1, SMC4, HYOU1, MRPL13,
E2F3, DNAJC5, HNRNPC, HSP90AA1, NOL9, XRCC4, WARS1, EIF1, SET, MICAL3, TRRAP, AFDN, ASNS, RPL19, TRIM24, NEDD4L, RFWD3, SUSD1, RAB40C, UVRAG, ELOVL6, RPL4, RPL36A, POFUT1, CANX,
LIN9, TIMP1, CALR, GLYR1, VRK1, TSEN2, CPEB1, RPLP2, CENPP, RORA, STON2, ACTR3B, TGFBR3, ANKRD11, ZEB2, PEX26, ZFPM2, DIAPH1, ADAMTS3, SLC39A6, VCL, CAPNS1, SSX2IP, ENOSF1, STK4,
PRKDC, RBBP7, MAN1A2, HSPA8, PDIA6, RPS2, UBE2G1, ZNF124, HSPB1, PKN2, ZNF609, SERINC5, ASH1L, RBM15, ST6GAL1, ERO1A, JUND, ARL13B, FDPS, UBN2, CAPN2, EEF2, SEPTIN9, ZBTB43, NCBP1,
GNB1, SCD, TXNRD2, KMT2C, FBXO46, KDM5A, XPO5, NASP, NAP1L1, SARS2, TPM3, RPS24, ISYNA1, ZMPSTE24, TBC1D32, RAD51B, MRTFA, IMMP2L, OXCT1, SAMD4A, RPS21, DNAJC6, FOXN2, GALNT5, P4HB,
SLC38A10, NFE2L2, COA1, HMGCS1, SLC3A2, ACAP2, AGAP1, DDX10, ZRANB2, KLHL22, PSMD1, ZDHHC14, NLN, RPL18, IQGAP1, RNF217, HBA1, NR6A1, RPL7L1, PDE4DIP, SSR2, ATAD5, KLHL23, PLIN4, HSPA5,
TSPAN5, GAPDH, GNAQ, QPCTL, RPL8, RPL23A, POTEF, UBE4A, B4GALT1, DNMT3B, IGF2BP1, ABHD2, JMJD1C, AK1, UBE2O, NDC1, MACF1, SEC61A1, FTL, BCL2L1, RPLP1, MYCBP2, LTAP1, RPAP2, ASPM,
PHKB, PDIA5, ENKUR, COG5, KCNQ5, SEC11A, MLLT10, ZC3H13, FGF13, PAXIP1, MYH9, WWOX, SLC38A9, THADA, ZBTB11, PRC1, UBR5, TIAM2, ERICH1, MTR, ZRANB3, KAZN, GSTP1, PDCD11, SH3D19,
PRKCB, RSL24D1, EIF4G2, EP400, UBB, TTC7B, NDUFB9, OGDH, XRCC2, ANK3, MCAM, CENPF, LARS1, MAP4, SEMA4B, NPLOC4, APLP2, RPN2, PIGU, HMGB1, CNOT1, SCFD2, CHD7, HADHA, ENO1,
ERGIC1, HSPD1, FBXO42, TBCE, MKNK2, UBE3D, AKAP8L, REV3L, DHX9, NCOA3, RANBP9, SCARB1, TGFBR1, ELOVL5, RNASE3, RPL27A, STIP1, PSMA1, SLC25A21, SF3B3, SSBP3, PRELID2, AAK1, ATP5MF, MCM4,
RASSF3, ATP11C, SLC25A1, ESRRB, POLR3G, TRIR, PDIA4, TBC1D4, PPM1E, PPA1, CKB, SERBP1, LUZP1, SLC31A1, PIEZO1, KHDC1, RALY, HNRNPK, SOS1, UAP1, ST3GAL3, CR1L, BBX

Gene set: K562 FILGOTINIB 10UM 24H
